Organism: Homo sapiens
Source: Harmonizome dataset Tahoe Therapeutics Tahoe 100M Perturbation Atlas
Set type: drug perturbation
Association: gene-drug perturbation associations by differential expression of gene following drug perturbation
Measurement: gene expression by RNA-seq

Increased expression (100):
- INHBA (inhibin subunit beta A)
- IGF2 (insulin like growth factor 2)
- DSCAM (DS cell adhesion molecule)
- P4HA1 (prolyl 4-hydroxylase subunit alpha 1)
- SPTBN1 (spectrin beta, non-erythrocytic 1)
- OSBPL10 (oxysterol binding protein like 10)
- DCBLD2 (discoidin, CUB and LCCL domain containing 2)
- GOLGB1 (golgin B1)
- MMAB (metabolism of cobalamin associated B)
- DSPP (dentin sialophosphoprotein)
- UBE2H (ubiquitin conjugating enzyme E2 H)
- SLC2A3 (solute carrier family 2 member 3)
- PDE3A (phosphodiesterase 3A)
- RERE (arginine-glutamic acid dipeptide repeats)
- FNIP1 (folliculin interacting protein 1)
- RTN4 (reticulon 4)
- CXCL8 (C-X-C motif chemokine ligand 8)
- ZNF638 (zinc finger protein 638)
- SQSTM1 (sequestosome 1)
- AKAP12 (A-kinase anchoring protein 12)
- RABGAP1L (RAB GTPase activating protein 1 like)
- TENM3 (teneurin transmembrane protein 3)
- ERBIN (erbb2 interacting protein)
- TRIO (trio Rho guanine nucleotide exchange factor)
- LRBA (LPS responsive beige-like anchor protein)
- ITGB1 (integrin subunit beta 1)
- SLC39A8 (solute carrier family 39 member 8)
- RAB10 (RAB10, member RAS oncogene family)
- MACF1 (microtubule actin crosslinking factor 1)
- DLG1 (discs large MAGUK scaffold protein 1)
- INTS6 (integrator complex subunit 6)
- ARIH1 (ariadne RBR E3 ubiquitin protein ligase 1)
- YWHAG (tyrosine 3-monooxygenase/tryptophan 5-monooxygenase activation protein gamma)
- ERC1 (ELKS/RAB6-interacting/CAST family member 1)
- CARD16 (caspase recruitment domain family member 16)
- LAMA4 (laminin subunit alpha 4)
- ANXA2 (annexin A2)
- ESYT2 (extended synaptotagmin 2)
- CUL4A (cullin 4A)
- HSP90B1 (heat shock protein 90 beta family member 1)
- CANX (calnexin)
- ZSWIM6 (zinc finger SWIM-type containing 6)
- SLC38A1 (solute carrier family 38 member 1)
- HMGA2 (high mobility group AT-hook 2)
- TNFRSF10B (TNF receptor superfamily member 10b)
- SHANK2 (SH3 and multiple ankyrin repeat domains 2)
- ERO1A (endoplasmic reticulum oxidoreductase 1 alpha)
- ITGA2 (integrin subunit alpha 2)
- LPP (LIM domain containing preferred translocation partner in lipoma)
- GNB1 (G protein subunit beta 1)
- TTC3 (tetratricopeptide repeat domain 3)
- SLC38A2 (solute carrier family 38 member 2)
- ABL2 (ABL proto-oncogene 2, non-receptor tyrosine kinase)
- HMGA1 (high mobility group AT-hook 1)
- ATXN7 (ataxin 7)
- PIK3C2A (phosphatidylinositol-4-phosphate 3-kinase catalytic subunit type 2 alpha)
- BIRC3 (baculoviral IAP repeat containing 3)
- TAS2R14 (taste 2 receptor member 14)
- CTBP2 (C-terminal binding protein 2)
- LMO7 (LIM domain 7)
- SMAD3 (SMAD family member 3)
- PRELID2 (PRELI domain containing 2)
- AGPAT4 (1-acylglycerol-3-phosphate O-acyltransferase 4)
- FNDC3B (fibronectin type III domain containing 3B)
- MYO1E (myosin IE)
- NFAT5 (nuclear factor of activated T cells 5)
- KMT2C (lysine methyltransferase 2C)
- STC1 (stanniocalcin 1)
- H3-3B (H3.3 histone B)
- IGF2BP2 (insulin like growth factor 2 mRNA binding protein 2)
- RABGEF1 (RAB guanine nucleotide exchange factor 1)
- HSPA5 (heat shock protein family A (Hsp70) member 5)
- APP (amyloid beta precursor protein)
- CERS6 (ceramide synthase 6)
- ERRFI1 (ERBB receptor feedback inhibitor 1)
- MED13 (mediator complex subunit 13)
- STIP1 (stress induced phosphoprotein 1)
- SYT1 (synaptotagmin 1)
- HDAC8 (histone deacetylase 8)
- LSAMP (limbic system associated membrane protein)
- GPBP1 (GC-rich promoter binding protein 1)
- TXNIP (thioredoxin interacting protein)
- ADIPOR2 (adiponectin receptor 2)
- DST (dystonin)
- RAB1A (RAB1A, member RAS oncogene family)
- GLG1 (golgi glycoprotein 1)
- DENND5B (DENN domain containing 5B)
- EIF4G3 (eukaryotic translation initiation factor 4 gamma 3)
- HNRNPC (heterogeneous nuclear ribonucleoprotein C)
- NAP1L1 (nucleosome assembly protein 1 like 1)
- CPEB4 (cytoplasmic polyadenylation element binding protein 4)
- TXNRD1 (thioredoxin reductase 1)
- BBX (BBX high mobility group box domain containing)
- PCNX4 (pecanex 4)
- CTIF (cap binding complex dependent translation initiation factor)
- PLCB1 (phospholipase C beta 1)
- EGFR (epidermal growth factor receptor)
- MAP4K4 (mitogen-activated protein kinase kinase kinase kinase 4)
- CUX1 (cut like homeobox 1)
- PGK1 (phosphoglycerate kinase 1)

Decreased expression (100):
PDE10A, EFNA5, PSD3, PDE4D, GAPDH, GPC6, RPS6, ASPH, TMSB10, TIMP3, VCL, DOCK4, IMMP2L, FNDC3A, SMYD3, COL5A2, RORA, RICTOR, TBC1D5, NIPBL, ROBO1, GRIK1, MT2A, NHSL1, SGIP1,
OGA, PTMA, SETD5, FAM13A, PITPNC1, MBNL2, PTPN12, CDH13, EXT1, ADARB2, ASH1L, RAD51B, PTPRM, PHLDB2, ADAMTS6, SEC31A, DGKD, DTNA, FN1, ANKRD17, RPL23, PRRC2C, MBD5, ITCH, PKM,
NCOR1, VIM, STAG2, HNRNPU, MYCBP2, PDLIM5, NPAS2, USP15, RPS8, ROBO2, IQGAP1, ACTG1, BABAM2, CD55, RPS23, MYOF, NALF1, PUM2, TOP1, ZNF292, RPLP2, GOLGA4, COG5, AGAP1, RPS13,
ALCAM, NSMCE2, MAML3, RPS27A, RPL26, BPTF, P3H2, EPB41L3, RPL35A, PABPC1, RPS3, ARB2A, ERC2, RPL11, YWHAZ, HNRNPA2B1, DENND1A, GULP1, RPS12, RPL36, MAML2, KDM2A, LRRFIP1, RASSF8, NUFIP2

Gene set: Tucidinostat_NCI-H596
Tucidinostat perturbation in NCI-H596 cell line (Tahoe Therapeutics)
